Organism: Homo sapiens
Source: Enrichr library RummaGEO DrugPerturbations 2025
Set type: genes differentially expressed after treatment with a drug or compound
Resource: https://rummageo.com/

Up-regulated or higher (1497):
MACIR, SRP9, RAD54L, EPHA4, VSIR, IFT80, PRKD2, SERTAD2, MFAP3, HLX, POP5, LUM, SCN8A, TMEM200A, VKORC1L1, SGCE, SLIT2, POGLUT2, MCM10, SYPL2, DCDC1, ZFP36L2, SERAC1, SPAG5, RPL26,
ARPC5, FGF13, SATB2, KLF10, ATL3, DSN1, DNAAF3, SERINC3, COL1A2, COL14A1, VGLL3, PXDC1, KIAA1549, TENM4, KLHL36, KCNK2, SLC27A1, MICB, NDST2, BRIP1, CERK, SOX12, TCTN2, GASK1B, RFC5,
TMEM43, NAV2, ZMIZ1, MOK, SS18, CHEK1, MRM2, SDC1, CDC6, ATP6V1A, IQGAP3, UHRF2, LIX1L, RPL4, CDC42EP5, FGF7, IL6ST, DOCK4, ELMOD2, FBXL20, DUSP7, ABCC4, PRELP, DEPDC1, SKA1,
HDAC7, CDT1, EPN2, CEMIP, MGAT5, PHF2, PRCP, ITGA4, PCDHB8, GARS1, TXNDC5, SH3D19, IFT27, ASPH, CHN1, SLC35H1, WDR35, TYMS, JAK1, ARFIP1, CEP55, VCAN, GPR137B, THOC1, USP53,
ITGA2, PPP3CA, RNASE1, EXT1, NUF2, TSPAN9, P4HTM, PCDHGA10, TANC2, ETV1, E2F1, PRPSAP1, GNAI1, ABR, SPNS1, HIC1, EPB41L2, CD46, DIAPH3, CCN2, HAUS5, COL6A2, SIM1, ID2, SLC35F2,
TMEM168, WDR11, USP54, PDGFRB, PBK, LMNB1, NDC1, HSPA2, FOXRED2, EVI2A, KIF4A, LTBP1, GABPB2, CALU, DDR2, KIF22, CCNB2, JCAD, RPS8, TMEM39A, PCYOX1, EPRS1, PPP2R5A, MRPL45, SLC31A1,
TESMIN, OPN3, RIMS1, ARAP1, RPL15, NR3C2, STK38, TRPC4, TMEM35B, GLCE, MCFD2, MYC, GSK3B, PSMC3IP, SLC25A24, CLU, NUDT5, MIDN, CMTM4, DNAH5, AFMID, RPL17-C18orf32, SCG2, MMS22L, COL6A1,
LTBP3, NUSAP1, ZDHHC2, STC1, PLPP6, GRIK5, PPP2R2B, EPS8, TRIM4, UVSSA, PATZ1, TMEM243, TIAM1, ZNF736, UXT, BMP6, HFE, JAZF1, NYNRIN, DEPTOR, ADM, GPD2, DEK, MYOF, CDCA5,
ASF1B, CAV1, ZNF551, FSTL1, THSD7B, KCNH8, NR1D1, ARL6IP1, CDIPT, NUP54, KAZN, NRBF2, ADAMTS2, ADD3, COL8A1, OAT, NFIA, SPDL1, ANO8, PCNA, RHOBTB1, NR3C1, LTBP4, DOT1L, CCDC80,
FAT4, COL5A1, BRD8, ROBO3, PLS3, PLEKHA1, ZNF528, NECAP2, INIP, PARD3B, BIVM, AHR, KCNA4, ZNF852, IGFBP2, MPLKIP, SGSM2, OPCML, DPP7, ERCC6, NR1D2, COL8A2, ARMCX2, MEIS1, B3GNT9,
CALD1, UTP20, ARL15, HOXA11, SERPINE2, GRAMD2B, RBBP9, CAV2, PTPRN, HMGB1, HS2ST1, FGF1, PDPN, ZKSCAN1, FAM117B, GPCPD1, MRGPRF, CIRBP, FST, NFIX, OXCT2, DYNC1I1, PLAU, VASN, HOXA10,
SMURF2, RBMS3, THBS2, RPL9, YOD1, SRSF10, LRRC8D, CARMIL1, RFC3, HEBP2, TGFBR1, AMOT, NRP2, PXMP2, SPC24, SDC3, KIAA1614, TMEM181, CASP2, PAPPA, BUB3, FKBP9, SSC5D, ATN1, RRAD,
TOMM7, AKAP11, JADE2, E2F2, CD302, LRP6, CLSPN, MANEA, CREBL2, ARB2A, MAD2L1, MFAP2, COL5A2, SAMD12, TIMELESS, MCMBP, PFAS, PCLAF, HIBADH, APCDD1L, ITGB1, SPATA18, UBL3, SLC5A3, PTPN14,
KIRREL1, OSMR, WWC2, TXNRD1, ACTL6A, PDGFRL, CSPG4, HERC4, TEX30, ITGBL1, BBS5, DRAM2, MTURN, GINM1, WNT5B, ESCO2, DAB2, F13A1, PCDH18, ZIC1, CDC50B, KIAA1143, FRMD4A, FAM8A1, EIF3E,
CCN4, CEBPD, DLGAP5, PAPSS1, ERMAP, MPHOSPH9, HAGHL, LIMCH1, HEATR5A, CHSY1, PCSK6, AK5, GNG12, ASIC1, PTGR3, FEN1, SEMA3A, FBXW2, USP17L7, HCLS1, IFT140, CDC25A, TRIP6, SULF2, MAP7D3,
BNC2, FLRT3, CTC1, HIF1A, SLC30A5, CDR2, NTN1, CDCA7L, RPS16, CPSF1, SLC9A7, PLEKHM3, RHOJ, NRXN2, IGFBP5, FBN1, RPL31, FLG, ZMAT3, IL1B, HOXC12, FMNL3, NID1, SNX33, LMBRD1,
SPESP1, ADAMTS5, WDR76, LRRN1, SOBP, CDC50A, IL4R, DNAAF10, MMD, NIBAN1, DUT, DPY19L1, PAPSS2, POLE2, SLC1A1, FER, MEX3B, FAT1, ADAM33, PRDM11, FAM110B, RARS2, CDH6, ADGRB2, GOLM2,
ST3GAL1, GPNMB, MIMS2, SERPINE1, PTPRG, SPRED1, NEGR1, MBOAT2, NRP1, CCDC34, MFAP4, TRIB3, TNFSF4, PHETA1, ARL14EP, DCBLD2, BCL11B, TIMP3, IL1RAPL2, OXCT1, MPZL1, RASAL2, C1orf21, RAB7B, SLC43A2,
MAMLD1, TMSB4X, PEG10, CCDC136, CAP1, TMEM106B, NAALADL2, GREM2, HSD17B11, TMEM41A, NDNF, SAPCD2, SNED1, TAGLN2, MOCOS, EML3, PLEKHA8, HTR2A, GORASP1, TFDP1, FKBP14, TBC1D4, HSD3B7, PHLDB2, MARCHF6,
RPGRIP1L, ACAN, FAM3C, EXO1, ZNF367, GFRA1, PDGFC, DTL, ATP2B4, WDR54, PLPP3, PRKD3, TNFRSF10D, GNPDA1, PODXL, TYRO3, SLC1A3, DENND4C, AK4, SLC25A36, BEND6, FIGNL1, MASP1, ANKRD28, DESI2,
APBB1IP, MMP14, ALDH3A2, SLC25A6, VIM, PAWR, SHANK2, PCDHGA12, SEMA5A, GATA6, ANGPT1, CDH11, MEX3D, CAPN2, CCNG2, HIP1, PLEKHH2, LMCD1, STON1, SSTR1, DLC1, LAMB1, SLC27A6, TMEFF2, TYW1B,
RABGEF1, ETV2, EMP1, COL11A1, FHL2, C11orf87, MBNL1, APMAP, SNX5, DPYSL3, UCHL1, PPL, RASSF8, CORO1C, HOXC11, NAV1, ORAI2, GADD45B, TYW1, POLR1A, CNTN3, MAFK, KCND2, RPL7L1, CABIN1,
RGS10, GNPDA2, SATB1, DCN, EHD3, RAD23B, VPS4B, HOXC10, PHTF2, SVEP1, LDOC1, LOX, PLXNB3, SEMA3D, CDH18, CD55, CPT1A, FSCN1, PODNL1, GABRE, SMARCA2, HTRA3, WDR19, SEMA3C, KIF11,
MSRB3, FLRT2, HP1BP3, IL7R, EPHA5, PABPC4L, SLC43A1, NBEA, IKBIP, ABCC9, PDGFB, TNXB, STRIP2, BEND7, PRC1, DDAH2, DBNDD2, OSR1, TSHZ1, CPNE2, ADAMTS10, SLC38A1, DPYD, ZNF217, DBF4,
DIXDC1, MBNL2, MCM6, PIMREG, TACC3, MDFIC, ANLN, POLH, CDCA3, TCEA1, SUGCT, CACNA1C, WDR48, MAP4K3, C5orf24, POLD1, MKI67, ADAMTS12, ZNF671, EXTL2, CTSK, CFAP69, RACGAP1, C7orf57, VAT1L,
SAMTOR, DRC9, HOXD11, XPOT, TOMM20, CAVIN2, PEAK1, INSYN2A, NEMP1, PDZD8, CBX5, SDC4, ADGRG6, SGMS2, HLTF, ULBP2, GLI2, ABHD14B, THBD, ADGRA3, TDP1, MCM5, MPZ, ENOX1, HAS2,
MEIS3, MFSD1, TFRC, WNT2, DNAAF11, PLEKHA6, DOCK5, EBF2, UBXN7, CCNB1IP1, AP1S1, ZFHX4, CEP20, SLIT3, RAPH1, CARHSP1, PLPPR4, TRIB2, CYP1B1, IL1RAP, MRPL42, HJURP, SGIP1, FHIP2A, DPYSL2,
PLXNA4, SLC25A23, COL6A3, TMEM79, TP53TG3F, MEGF9, B3GLCT, NUP42, RAD18, NAT8, GPM6B, TNS3, BDH2, EPHB4, CBX3, OLFM1, ZNF347, ZNF362, NIPSNAP1, ALDH1A1, SETBP1, STEAP2, STC2, RPS27, ADARB1,
MAP3K4, THRB, TK1, TRAM2, ADAMTSL1, PUM3, MTX1, ZCCHC8, ARHGAP33, ABCA6, COL5A3, NT5C, PACRGL, KIF23, PPP2R5C, KCTD12, E2F8, MGARP, SLC20A2, RPS26, PXMP4, LRRK1, LDAF1, OXTR, STK32B,
ZNF300, MANBA, TCEAL7, OSBPL10, GRK5, TRIM2, DCLRE1B, FTL, TTC8, RCAN1, SLC25A43, BUB1, STOM, SMAGP, EFNB2, GLT8D1, PPP1R3C, ZDHHC7, S1PR1, IMPACT, TMEM204, DNAAF5, NRCAM, GAS7, SFXN3,
ITGB2, SCT, NBPF3, DHFR, EIF4B, DTYMK, QPCT, TUSC3, HMGB2, MELK, IGFBP3, MMP1, MYCBP2, C1D, DGKA, NCEH1, RAB33B, SESTD1, ABHD2, ERGIC1, CNOT12, BASP1, FIBIN, GPRASP1, ARPIN-AP3S2,
ID4, GSDME, GAS1, ANO6, ARHGAP28, PCOLCE, ACVRL1, TWIST2, GALNT17, DENND3, SOX8, SCD5, RDH10, ESYT2, PHETA2, OXR1, FRMD6, GALC, PHF19, ADD2, ABCD4, KLHL24, ATP2B1, FUZ, FAM180A,
PKP4, MMGT1, RORA, LOXL1, IFT172, TMEM119, VEZF1, PXDN, NREP, SH3PXD2B, ZBTB21, EMX2, TAS2R1, ASAP2, CCDC50, GUSB, UBA2, PBX1, TTC5, FAM43A, EBF3, KHDRBS1, IFNAR1, AFAP1, PGAP1,
DEGS1, C3orf18, PTBP1, HSPG2, COBLL1, SLC43A3, FCN1, CTSL, RAB23, CDK1, COL12A1, ALDH1L2, HOXD10, KCTD9, HMCN1, KLF11, IPO11, EGFR, ERLIN1, CTSO, TTC7A, MAP4K5, LLGL1, SIAE, CCDC93,
SCRN1, BRD3OS, PTMA, CEP97, NEO1, WIPF1, LRIG1, CTDSPL2, LHFPL6, LRRN4CL, TRIOBP, ARID5B, SYNE3, MINDY2, NXN, MAML3, TRMT61B, ACKR4, TNFRSF11B, ITGB5, KRT8, TCF7L2, TGOLN2, GALNT11, SKI,
RAB3B, PIK3IP1, APP, AHNAK, SLC38A2, RCC1, MAP3K6, CAPN5, SLC7A14, RMI2, INHBA, JDP2, C1orf56, ETS2, CNKSR2, DSE, HACD3, CABLES1, SCARA3, ARHGAP18, KDM5B, SH3RF1, IL20RB, CMTM6, MARVELD1,
MYO1D, MKX, EDA, TSPAN6, FNDC3B, HNRNPUL1, SLC35E2B, KLHL9, ANKRD44, JADE1, EIF3L, OSBPL1A, LRRC8C, TGFBR2, QARS1, FKTN, METAP1D, DUSP11, NUDT7, CDK2, PALM2AKAP2, ERO1A, EFNA5, SGK1, C9orf40,
ACY1, MEDAG, LATS2, MAN1A1, JAG1, FKBP15, GIT2, FZD7, SCRG1, CNKSR3, IFNGR2, TRIP10, ASAH1, PPM1M, GPR85, FGFR1, RAP2A, ALDH1A3, SMARCD1, L3HYPDH, SPIN4, KITLG, MYO1E, EPHB6, LXN,
SLC20A1, SLC37A3, MMP2, TPM4, CTSC, NEURL1B, PODN, PABPC1, PNMA1, GPX4, NABP1, DACT1, ATP6V1B2, CBR1, SERPING1, ALDH3B1, DUSP12, IFNGR1, ARHGAP9, METTL21A, RRM2, GTSE1, EPDR1, BRD3, TCAF1,
SPRED2, COLEC12, PRKCA, FBLN2, UPP1, ADAM12, CDC40, C1QTNF3, TGFBI, AGBL5, TRIM59, DNM1, VEGFA, MKNK2, JUN, IER5, PABPC4, PUS7L, MIA3, TOP2A, FANCD2, ACD, ZDHHC8, BMERB1, RBBP8,
MTAP, CLMP, CLSTN2, XG, SLTM, SLC8A1, NCAPG, CNPY4, RASSF2, PITX2, ALDH7A1, FLNA, SMIM14, BMPR1B, ISCU, CYBRD1, KLHL34, COMP, ANKRD9, TGFBR3, CHURC1, DTX3, KRT14, FLNB, APLP2,
FGF9, FOXL1, RGS4, LETMD1, SH2D4A, TMEM106C, KIT, PTGER3, CTDSPL, RPS6KA2, C6orf132, FAM167A, ADGRD1, BCL9, GIGYF1, PIK3R1, EVA1B, TBC1D5, ANTXR1, MXD1, H2AZ1, GLB1, SEC14L5, METRNL, FNIP2,
LMBR1, MGME1, PTGDR2, MARCKS, ADPGK, DAZAP1, PPIP5K2, PCOLCE2, TLN2, CDH13, BET1, NDRG3, ACO1, DCUN1D4, CDON, ARL10, FUS, IFITM10, KATNAL2, LIMK1, DDX11, PXK, GXYLT1, LAMC1, SOAT1,
KDELR3, TFPI, MTHFD2, OXA1L, ANP32B, FAM149B1, SLC2A3, CHML, FZD1, PDE1C, LURAP1L, BMPER, BMAL2, NLGN1, NEDD9, BNIP2, ZNF469, SYNGR1, PLCB4, TEK, ZMYM1, NGF, LAMA2, TPBG, LMNB2,
EOGT, ANPEP, CTSF, PSAT1, C2CD2, ZFAND5, CFAP300, GSTM3, RPL22, NTN4, GSPT2, SAMD4B, PLA2R1, BBS9, HTR1F, ERCC8, ICAM5, CDH8, ANGPTL4, PALM, CHAF1A, ASNS, RPL34, GINS2, RFC2,
CDKN2C, GNS, MACROH2A2, FSTL3, C5, FAM90A24, KCNJ6, SLC1A2, GK5, NACAD, SP8, B4GAT1, ANKRD13A, PLD5, ZNF616, DSCC1, GM2A, SLX4IP, PHLPP1, CA5B, PITPNC1, ZNF154, RECK, MED28, ATP13A3,
CPE, HBP1, TTC28, CTSB, NCALD, PRSS23, AXL, TTPAL, TPX2, FAM114A1, PDGFRA, ZNF711, ITGA11, YWHAQ, GPC6, SUMF1, GHR, UNC13A, SWAP70, KCTD16, MYH10, RHOQ, FGF14, VAMP4, VPS26A,
RFX8, DNAJC10, PRRX1, C22orf23, PI16, NMT2, PTPRM, PRKAG2, CRK, BMP2, RIOK1, ZNF714, MYBL2, ZNF536, EFCAB14, RPS6, ZFTA, CADM3, PCDHB5, CILK1, FAM91A1, ALPK2, PSIP1, ADGRL4, MXRA8,
APPL2, DOK6, SLBP, HNRNPA1, HSPA13, GJD3, GSTA4, FZD6, NCAPD2, FN1, CKAP2L, NALF1, SUN1, VXN, NHSL1, TXNIP, STARD13, PLAUR, BNIP3L, NOG, COL16A1, RPL3, PTX3, SNX9, AP1AR,
SLC4A7, PIK3C3, SLC7A11, DHX40, CMKLR2, SGSH, LZTFL1, GLMP, SEL1L, RPL6, FGD6, CREB3L2, EIF2AK1, LASP1, WLS, FBLN1, PCDHGB7, ATP8B2, TENM3, FNBP1L, PTPN13, IRS2, CALM2, TRIP13, CCBE1,
ATP8B1, KCNS2, HSPA4L, PRR11, KLF2, LRRC2, LEPROTL1, ADAM9, NTM, UPF3A, SLC39A10, ITPR3, KRTAP11-1, XYLT1, DZIP1, CYB5A, KLF4, PTPRS, EFEMP1, ELL2, LRIG3, GALNT15, BMP1, ANXA1, TLCD3A,
MAP3K3, NUP50, ACOD1, ARSJ, DYNC2LI1, FBN2, ECT2, GPM6A, LRRCC1, UGCG, ZNF823, GJD2, C14orf132, ZNF483, LANCL1, STEAP1, AKAP12, GJA1, TSNARE1, B4GALT4, SH3BP5, EIF3H, SUMF2, PCSK9, APBB1,
RPL36A, AURKA, NFATC4, CMTM3, RPL7, ITSN1, EFL1, DPP4, PGRMC1, ADCY7, CEP192, SMOC2, DRAM1, SLITRK1, MCM7, NPTX2, RFTN1, AUTS2, CRIM1, ZWINT, CC2D2A, SHCBP1, CUBN, IGF1R, ADAMTS1,
BAG2, MMP12, EML6, FNBP1, CPNE7, SLC9D1, SPTLC1, TWIST1, TMEM167B, TUBA4A, TUB, UNC119B, NUAK1, UGDH, GTF3C4, BTBD7, CITED2, WNT5A, GREM1, HMMR, GLI3, EEF1AKMT2, RPL5, ZFP36, ATAD2,
EXOSC6, SLC39A6, CEP170, PROS1, CMBL, ASPM, RADX, PTS, SPINT2, ABCA9, NECTIN3, MN1, RPL23, RPS20, SERPINF1, ARL4C, UST, FMN2, SCARF2, CNN2, CTDSP1, GAS6, FJX1, DYNC2H1, CIP2A,
KAT6B, IRS1, RPL37, GLT8D2, GPRASP2, NGFR, GNE, SPCS3, SYT1, ERAP2, EPG5, SMIM43, PLSCR4, HAUS6, LRRC17, DPY19L3, NBPF1, ABCA2, VEGFC, TP53INP1, TMPO, AURKB, ALCAM, ACVR2A, IMPDH2,
TMOD3, TMEM98, UBE2J1, SMPDL3A, PLAT, TIMP2, HEG1, TTL, NUPR1, GPAM, DPY19L4, SARS1, GTF2I, USP39, NT5E, RBMS1, ADA, FAM20C, TSPAN4, MEAF6, MCM3, GPX8, MXI1, HGSNAT, NUP85,
INSR, RLIG1, SLC19A1, SACM1L, ABL2, OLFM2, MXD4, UHRF1, FANCI, KNTC1, SEPTIN11, STX6, RAI14, MYBL1, MOXD1, PFKFB2, LAPTM4B, CEP44, AFF2, PPY, LSAMP, PCDH7, PTGFR, GNB5, CTDSP2,
AOX1, H6PD, RRM1, FRY, CUL9, CTHRC1, WDFY2, NCBP3, WEE1, POGK, CHST14, NSD2, TRIM7, MCM8, GLRB, TNRC18, HMGA1, VLDLR, THSD4, RGMB, ARHGAP29, EML4, SPATC1L, MC4R, RAB30,
NCAPG2, COL26A1, CCND1, TUBB2B, TRIM6-TRIM34, UBE2C, NHLRC3, RASSF9, CLDND1, DKK1, MICALL1, BICC1, LGR4, MYLK, DYNLT5, CYTH3, TOX, C6orf120, HAUS8, NPNT, ZBTB38, PCDHB16

Down-regulated or lower (877):
KLHL21, AGXT, PALLD, ENO3, MGST2, RARRES2, WASHC2C, SYNPO, ABTB2, TOM1L2, CHRNG, NES, CPA4, TEX2, ST8SIA2, TLR3, TUBA1C, GUCD1, ATP6V0D1, CHST15, LRFN4, TSPO, PTGDS, HID1, SASH1,
NPPC, LDHD, SC5D, RBM24, BRF1, ARHGEF2, TP53I11, EMC1, NPTN, DHDDS, NCAM1, TRIM6-TRIM34, LRP8, ICOSLG, MTCH2, TNK2, SMARCA4, KCNN3, DARS1, KLC1, EPHB3, TNNI2, STAM, DAB2IP, COL6A6,
TRIM36, THNSL2, LY6E, CD36, PHLDB1, MAGT1, SMTNL1, ARHGAP9, DNAJB5, LZTS1, BLCAP, DAAM2, SMTN, SELENOW, TACC1, INPPL1, PGPEP1, HLA-F, EIF4G2, GPR153, UBE2G2, FBXO31, ANK2, CFAP410, PID1,
FASLG, TRIM14, ADRA2A, HARS1, CDK9, CAVIN4, ATP1A4, CCDC90B, LPCAT2, EMILIN2, MIDEAS, SYNGR3, CSDC2, SUN2, AOPEP, UBE2F, TTYH2, GNA11, PIK3C2B, TNNT3, BCL2L1, ST13, NXPE3, EMILIN1, CMAS,
KRT80, UNC5B, RAP1GDS1, SCGB1C2, PACSIN1, SPATS2L, AHSA1, ATP9A, TRIM5, DYNLT1, SREBF1, SLC2A6, PRICKLE2, METAP1, AATF, ADAMTS4, NCKAP1, MINDY4, NPLOC4, AACS, BHMT2, NAGK, ESYT1, RPS6KC1, HLA-C,
TRANK1, PRG2, ACOT11, MAMDC2, LOXL3, PPIC, TRIM72, PLEKHA7, NUP93, LDB3, HSPB8, DOK7, DCTN4, H1-0, ZBTB43, FKBP1A, VASH2, SLC12A7, SHROOM2, SLC66A1, SNPH, SORBS1, PNPLA7, AP1B1, SIRT2,
PLA2G4C, GATAD2A, TAC4, PATL1, RNF121, PDHA1, CYLD, SHTN1, MEGF10, CACNA1S, ALDH9A1, RHBDF2, PLXNA2, TGIF1, STK25, ABLIM3, MYO18A, MFSD12, SEC14L2, EPSTI1, MTNAP1, HABP4, CYP2J2, NMI, TOP1,
VPS53, AK1, AIRE, NAMPT, JAM3, TRIM54, STAT3, AGRN, STK24, IFIT5, CAPN1, PBXIP1, TMPRSS4, TRIM26, MAP7D1, FAM50A, ATP6V1D, B4GALT5, SETD3, FXYD6-FXYD2, H2AC6, PFKL, SNRPN, ALKBH5, PNPLA2,
CDPF1, RIPOR2, SRP54, MYL11, SHFL, SHF, FNDC1, GALK1, CFAP298, CRIP2, YWHAE, AHDC1, STRADB, PEBP1, FYTTD1, MALL, ARHGEF28, EZR, LOXL2, PACSIN2, PLXNA1, SAMHD1, PRKRA, TTC13, DYRK1A,
USP18, PSG5, LSP1, OSBPL6, PPP1R7, CLPTM1L, OSTM1, CLDN5, CXCL16, CNDP2, RAB15, IRF9, ZBTB18, STAT2, SYNPO2, KANK1, CYB561A3, PLEC, SPTA1, CHRNA1, DNPEP, GPD1L, IP6K3, SCD, LDLR,
SLC35A4, DPEP3, OLFML2B, REEP1, GNAZ, IDS, MYMK, UCP2, GPR137, CORO7-PAM16, TRIM8, PSMD14, EIF4A3, HOXB9, SH2B3, TMEM140, ABLIM2, NCBP1, APOL1, WARS1, BCL2L13, UBE2L6, CHRM2, PPME1, TBC1D3D,
MMADHC, IDI1, HSD11B1, TAS1R1, RELB, HDIP1, TRPV2, SLC29A1, PARP10, NMRK2, IFNB1, ANKRD2, MAP4, APOL2, HEYL, MYO5A, NUDT16L1, MAP2K1, MEF2D, TSPYL4, SCUBE2, CALM1, SPTBN1, IFI35, PMP22,
H2BC21, SRP14, CELF1, POLD4, ARFGAP2, PARP12, SHD, ADAMTSL2, DGCR2, RNF182, ERAP1, AKR1C2, CA7, ITM2B, FRK, SLC41A1, RNF114, SP100, CYRIB, IGDCC4, DMBT1, ATP1B3, KREMEN2, SERPINB7, RASGRP3,
TMEM38B, MRPS34, WIPI1, CREG1, STK26, GSN, NRDC, PML, NAPSA, PURB, MNDA, PRKD2, CHRND, SMG5, SLC16A4, TRIM44, POMP, TRIM21, PLAAT4, IRF7, CD81, EIF2AK2, NACC1, LAP3, ULK3,
SCN5A, COL4A1, LPIN1, TRIM63, FAM110A, TENT4B, MIEF2, STON2, UNC93B1, TRAK2, MT2A, SH3GLB2, BHLHE22, PCDHGB4, SUPT6H, RANBP9, GNG5, RDH5, SIX2, VWA2, PRKX, PRR35, C6orf62, RNF10, MYH3,
ABHD16A, RTL8B, RYR1, HSD17B10, RAPGEF1, N4BP1, TTC9, VDAC1, RC3H2, EML1, MGLL, PVR, SKP1, TPM1, TBC1D1, C1orf105, NUTF2, ZDHHC5, KSR1, SCX, UBA7, MRPL17, ITGA3, DGKZ, KIF13A,
CDV3, COL4A2, HOXB8, HNRNPL, BIN1, MLLT11, CD68, ABCD1, TRAFD1, SYNPO2L, PSMA6, BICD2, OXSR1, PACS2, CFH, CORIN, MORC4, SLC2A1, BCAM, DNASE1L1, RANBP10, ATL1, TULP4, CDH15, MYL1,
NPC2, CARNS1, TRIP12, KCNS3, DKK3, IL21R, COL18A1, MX2, MRAS, KCNH2, DDX1, SLC38A5, GRINA, TBC1D24, PKM, TMOD1, PSMB2, BEST3, TTC7B, CHRNB1, EMB, BAIAP2, JPH2, LRPAP1, SNX18,
LTA, AFAP1L1, FBXL22, GABARAPL2, GMPR, C2CD3, ZNF275, IGFBP7, OAS1, ACTN2, DYSF, CASS4, SLC15A3, EDIL3, LMO2, PSMD7, PRELID1, P2RY6, CUL7, HSPA5, FDX1, SLC1A4, TP53INP2, ANKS1A, P2RX6,
SLC44A3, CSDE1, CYB5R1, UHMK1, EFTUD2, TMEM178B, CMTR1, ADGRG5, SOAT1, ENTREP3, CASP9, PLEKHA4, BATF2, FBLIM1, PLPP7, MCAM, EGFL7, SYTL2, TNFAIP2, ZNF592, PXDN, SLC36A1, HECTD3, DBI, ATP6V0C,
STAC3, TCP11L1, HHAT, CKB, EPB41L1, MOV10, KCTD5, TNS1, AQP3, RAB11FIP5, GRAMD1B, TSPAN33, CD59, PDZD2, FOXO4, PSMA4, AGPAT5, TRIM69, NID2, MTMR12, SIDT2, NKAIN1, JPT1, HERC6, CXorf38,
LGMN, BOC, FNDC5, PPFIBP2, SLC6A4, CHMP5, SNN, FAM107B, CSRNP2, APOL6, DHX58, GIT1, TAMALIN, PRKCA, NPEPPS, IGF2R, ACAA1, AGAP3, NOTCH1, IL22RA1, HIRA, SHISA2, EEF2K, TBC1D16, SARDH,
CD82, ITGA6, PARP9, AKAP6, KRT5, NUDT22, KIAA0513, STBD1, LPCAT4, NLRC5, SHISA5, TERT, CAPRIN1, ANGPTL7, HLA-E, TRIM22, PGAM4, PIEZO1, YEATS2, ITGA7, PLOD1, TES, SERINC2, ASS1, FGF11,
PPFIA4, CEP170B, SORCS3, SH3BP2, SH3PXD2A, ADORA1, ARL6IP5, HYOU1, SPECC1, RAP1GAP2, MLKL, CETN2, CTNNB1, TNF, CAVIN3, MYORG, DGKD, OGFR, PSME1, FDFT1, FAM3A, HAGH, KCNIP3, RASA4, NEIL2,
PLAAT2, PPP1R12B, MRLN, TSPAN14, RAB5B, CDK18, DUSP3, CRACR2B, SH3GLB1, FAM20A, PALS2, IZUMO4, PTGS1, IL18BP, OLFML2A, GBP1, DMPK, HRNR, SLC16A2, RIOK3, SNTB1, PSMA1, ZNFX1, SMARCD3, PLOD3,
REEP2, LYPD1, KIF1B, ACOX3, ARHGEF17, PDLIM4, MYOM1, ZNF706, VDAC2, IPO13, STK17B, ZFYVE26, SAMD4A, DUSP4, AP3D1, ATP6V0A1, HSPA8, ARLN, PSME2, CDC25B, SEMA6B, CYTH1, CAMK2B, PADI2, BCR,
NGEF, PGK1, COL13A1, IPPK, ISG20, FDPS, FITM1, ACSL1, SHROOM3, USP2, MXD3, DTNA, TERF2IP, THEMIS2, RTKN2, PPM1F, ERBB3, KLHL5, XIRP1, CWC15, EDEM2, HELZ2, TMEM62, GBP2, FAM174A,
MYOD1, TNIP1, PLAAT3, HSPB3, CCNG1, HSD11B2, ENDOD1, RCN1, PDHB, SLC12A4, SP140L, ATP1A2, OPTN, ACTR3, FMNL1, GGT5, SYNC, RASSF4, KLHL41, HLA-A, GALNT10, LTF, TECPR1, FCHSD2, MYL6B,
MAFG, FLII, GLYAT, HES6, EPN1, MSRA, CPXM2, MLXIP, MYPN, BCL2L11, SLC4A4, JMJD6, GLG1, ARID5A, HIGD1A, ASB2, MED26, DHRS7, CSGALNACT2, NHERF2, ATG9A, CYB5B, P2RX1, SLC25A22, SCARB2,
SMG6, CRLF1, PLRG1, CPZ, GAB2, H1-2, AMZ2, CANX, UTS2R, AHNAK2, SETD7, SCPEP1, SPTBN5, PPM1K, ZC3HAV1, CNN3, LAMA5, TDRD7, SLPI, QKI, TEAD4, DDX24, GTPBP1, SELENBP1, CXCL10,
NUB1, GRSF1, ENAH, TNNT1, TUBB6, PSMB9, PSMD2, OLA1, MYMX, P4HA2, TAGLN3, MICAL1, LMOD2, SBDS, VAC14, NCOA1, POPDC1, EIF3M, OBSL1, MCU, SVIL, EXT2, VCP, UBE3D, LIMK2,
SACK1H, ALPK3, DCAF5, XPNPEP1, PSMD6, C19orf47, DEPP1, HMGCS1, DBNDD1, TPD52L1, CLIC4, SRPRA, AKT1, CHCHD10, UNC45B, EHBP1L1, DBH, TSEN54, ARRDC4, CASZ1, LDHB, MAPRE2, GYS1, MEF2C, TOLLIP,
ANK1, TUBB4B, F8A3, WWTR1, SRL, PDIA6, CHMP4B, GNG10, LRRC59, NUTM2A, MUSTN1, PSMD11, AKR1C3, ADGRL2, TUBB2A, SYVN1, OR10AC1, MSMO1, PDIA4, CTNNA1, NUP214, LGALS3BP, BTN2A1, NOL6, DTX1,
SGTB, SBF1, SCN4A, FUNDC2, TMIE, PSEN2, NRBP1, DTX3L, DMWD, IRF1, ADAR, STK39, HECTD4, SPRY2, THBS3, PLSCR1, GSTT2B, PSMB8, PROC, LIPG, TBCA, RPN2, CACNB1, SNX19, ZFR,
RAB1B, MPRIP, HAPLN1, MAP6, F8A2, RBCK1, FOLR2, CHST11, PROB1, TRMU, FAM124B, FBXW4, PSMB10, MACROD1, SLC4A2, OBSCN, SEC14L3, FRAS1, AJUBA, HIPK3, MYD88, MBD1, ACSL3, TRIM25, MAP3K10,
SLC15A4, PCBP4

Gene set: GSE128844 0 V 2 CHLOROQUINE HUMAN
Study: GSE128844
